# Tan Module Eigengene Expression Profile Across Striatal Astrocytes Of R6/2 And Q175 Mice PMID31619545

Organism: Homo sapiens
Source: Enrichr library HDSigDB Human 2021
Set type: gene signatures collected for Huntington's disease research
Resource: https://www.hdinhd.org/

Genes (385):
ABLIM2, ADAM12, ADAM21, ADAM22, ADGRB2, ADGRB3, AEBP2, AFF3, AJM1, AK5, AKAP11, AKAP5, AKAP9, AKT3, ALCAM, AMPH, ANKEF1, ANKRD34A, AOC2, APC2, ARAP3, ARHGAP20, ARHGAP32, ASIC1, ATF6,
ATXN1, B4GALNT1, BAIAP2, BCL11B, BCOR, BRINP1, BRSK2, C2CD2L, C2CD5, CACNA1C, CACNA1E, CACNA2D2, CACNB1, CACNB2, CACNB4, CACNG2, CACNG4, CALCOCO1, CAMK1D, CAMK2A, CARF, CCDC30, CCDC88C, CDH8, CDKL5,
CDYL2, CEP126, CHGB, CHRM1, CHRM3, CHSY3, CHURC1-FNTB, CLDN23, CLIP4, CLMP, CLVS1, CNTN4, CNTN5, CNTNAP2, CNTNAP5, COL4A2, COX4I2, COX6A2, CPLX2, CPSF3, CREG2, CRTC1, CSMD1, CTTNBP2, CYFIP2,
DAB2IP, DACH1, DAGLA, DAPK1, DCTN1, DDI2, DDX55, DGKI, DLG1, DLG2, DLG4, DLGAP2, DNAJB5, DNAJC7, DOCK3, DOCK4, DTNB, DUSP7, DUSP8, ECPAS, EFCC1, EPB41L1, EPB41L3, ERBB4, EXOSC10,
FAM184B, FGF12, FGF14, FGFR1OP2, FKBP1A, FKBP1C, FMNL1, FNBP1L, FNDC9, FNTB, FOSB, FOXK1, FOXP1, FRAS1, FRMPD4, FSTL4, FZD3, GAD2, GAREM1, GAS7, GCNT2, GGA3, GLT8D2, GMEB1, GNAL,
GRAMD2A, GRIA2, GRIA3, GRIA4, GRID1, GRIN1, GRIN2B, GRIPAP1, GRM7, GRM8, GUCY1A1, HABP4, HDLBP, HIC2, HIRIP3, HMGCLL1, HS6ST3, HTR1B, HTR1F, IQGAP2, IQSEC3, ISYNA1, JARID2, JPH1, JPH4,
KAT2A, KBTBD12, KCND2, KCND3, KCNH7, KCNJ2, KCNMA1, KCNQ5, KCTD1, KCTD16, KDM6A, KDM7A, KIAA0232, KIAA0319, KIAA0319L, KIAA1549L, KIF3C, KIF5C, KLF9, KRT222, KRT77, LGR5, LMO7, LMTK2, LPL,
LRP12, LRP1B, LRRC7, LRRTM3, LZTS1, MADD, MAK, MAL2, MAP3K12, MARCHF11, MARCHF4, MARK2, MBNL2, MCHR1, MCTP1, MLLT3, MMP24, MPZ, MSL1, MTCL1, MTREX, MTUS2, MYH10, MYO1A, MYO5A,
MZF1, NBEA, NCOA5, NECAB1, NEDD4L, NETO1, NFATC2, NFX1, NGF, NHSL2, NIN, NOCT, NOXRED1, NR4A3, NRG1, NRG3, NRG4, NRXN3, NTRK3, OLFM2, OR2Y1, PACS1, PACSIN1, PAN2, PARD3,
PBX2, PCDHAC2, PCDHB5, PCDHGA9, PDE8A, PDE8B, PDPK1, PDPK2P, PDXK, PDZK1IP1, PEG10, PER2, PGM2L1, PIK3CB, PIP4K2B, PLD5, PLEKHA6, PLEKHA8, PLEKHA8P1, PLPPR1, PLXNA2, PNMA8B, POC5, PPARGC1B, PPP1R9A,
PPP2R2A, PPP3CB, PRKAB2, PRKAG2, PRKCA, PRKCE, PRKCG, PRLR, PRSS53, PTCHD1, PTPRN, PTPRN2, PXDN, R3HDM4, RAB27B, RAB6B, RADIL, RAPGEF2, RAPGEFL1, RASGRP1, RELN, REPS2, RGS7BP, RIC8B, RIMBP3,
RIMBP3B, RIMBP3C, RIMS1, RNF150, RNF157, RNF32, RPP25, RRP1B, RTN1, RUNDC3A, S100PBP, SAG, SAMD5, SCG2, SCN2A, SCN8A, SCRN1, SEMA3A, SERTAD4, SEZ6, SH3RF2, SHROOM2, SIPA1L1, SLC12A6, SLC25A37,
SLC38A4, SLC8A3, SLIT3, SLMAP, SMAD3, SMARCD1, SNPH, SNTG1, SNX31, SORCS1, SPCS3, SPRR1A, SPRR1B, SRF, ST8SIA3, STC1, STRBP, STUM, STXBP5L, SYCE1, SYCP2, SYNGAP1, SYT1, SYT10, SYT6,
SYT7, SYTL5, TACC1, TBC1D30, TCEAL7, TCF7, TDRD1, TENM4, TERB1, TEX10, TGFBR3L, THPO, THSD7A, TIAM1, TIPE1, TLE1, TLL1, TLN2, TMEM120B, TMEM266, TMEM94, TMOD2, TMTC1, TOMM70, TOP3B,
TPBG, TPM1, TRANK1, TRIM2, TTC19, TTC39B, TTC7B, TUBG1, TUBG2, U2SURP, UBALD1, UNKL, USP2, USP48, UTY, VCAN, VPS13A, VSNL1, VSTM2L, WDR33, WIPF3, XKR4, ZBTB17, ZBTB18, ZDHHC14,
ZMYM3, ZNF136, ZNF333, ZNF382, ZNF566, ZNF575, ZNF831, ZSCAN26, ZSWIM4, ZSWIM9

Study: PMID:31619545
